Organism: Homo sapiens
Source: Harmonizome dataset CMAP Signatures of Differentially Expressed Genes for Small Molecules
Set type: small molecule perturbation
Association: gene-small molecule associations by differential expression of gene following small molecule perturbation
Measurement: gene expression by microarray

Increased expression (99):
SUGP1, KIDINS220, NUP88, RPLP2, AKR1C2, ZNF446, DICER1, HEMK1, REG1CP, SELENOP, ESR1, ITGB1, PPP1R1A, SOSTDC1, GADD45G, PRKACG, PRTN3, CD209, ZNF783, IL11, GAN, QPCTL, COMT, CNOT9, SLC16A3,
DMBT1, CTH, MUC2, OCM2, PLXNB3, SCN1B, SPTBN5, CYP4F2, IBA57, GPR35, OAZ3, CCL22, MYOC, PRDM12, AGAP2, CYP3A5, PDE10A, XAF1, PTPN1, CALM1, SLC2A1, C5AR1, FAM149A, MTHFR, ADARB1,
CPLANE1, IL6, RPL14, TSKS, MAP7, H2AC16, GAS7, SOX2, STC1, SFI1, ADGRE3, KRTAP2-4, PADI1, N4BP2L2-IT2, CD55, KRT14, PNMA8A, EFCAB11, EEF1D, RPH3AL, ARL14, INPP5J, NOX1, DUX4L8, MEGF6,
CEBPD, MFAP3L, FOXO4, GRM8, HLA-DOA, CITED1, CLCA2, GNRH1, EMID1, KLK13, TCL6, MTMR7, RIMS2, CHRNA1, PITPNC1, CYSLTR1, SERPINB3, CEMIP, OAS1, TDRD12, HLA-DPA1, GZMK, UBE2I, PTGES

Decreased expression (99):
PPP4R3B, MMP13, GNA13, CDC37L1, FAAP24, LRIG2, GCHFR, PGD, TRAPPC2L, BGLAP, ZNF385D, PALMD, POLR1F, JCAD, CA5BP1, MT1HL1, ZNF227, MYL5, SERPINE1, ERF, GTF2I, CLPTM1, NDRG4, PDCD5, H2BC12L,
NUBP2, HMOX1, ADAM15, TH, MPDU1, NRSN2, APOBEC3C, LGALS3BP, GDAP1, MOCS3, H1-4, B3GNT2, CHM, CWF19L1, RARS1, CRYBB2P1, NCAPH, IKZF5, H2AC17, SLPI, RAB5B, FCGRT, MBTPS2, CABYR, MBIP,
BEX4, PSAT1, MAP4K2, GALK1, PRICKLE3, SENP2, PLD3, GLOD4, UQCR10, PAX9, PMVK, CDCA3, TAF12, FBXL6, CDC42EP1, PLA2G15, RPL11, OLFML3, TRIM16, MT2A, H4C5, OSMR, TMEM131L, TXLNG, SCAMP5,
PHLDA3, PPP2CA, EMP3, FAM53B, SELENOT, IMP3, LOC100127972, MECR, TRIM25, USP5, ABHD17B, POLR2F, ZMAT5, ANKFY1, PACSIN3, FNTB, FAT4, CLDN4, EIF2S3, ADAT1, GPR176, PTK7, TMEM242, LSM7

Gene set: diltiazem-6710
